CPC006 HA1E 24H-BRD-K73261812-10.0
Homo sapiens, Enrichr library LINCS L1000 Chem Pert

Set type: genes differentially expressed after treatment with a drug or compound
Resource: https://clue.io/

Up-regulated or higher (91):
- ABCA1 (ATP binding cassette subfamily A member 1)
- ACD (ACD shelterin complex subunit and telomerase recruitment factor)
- ACSF2 (acyl-CoA synthetase family member 2)
- ACTL6B (actin like 6B)
- ADCY2 (adenylate cyclase 2)
- ADH5 (alcohol dehydrogenase 5 (class III), chi polypeptide)
- ADRB3 (adrenoceptor beta 3)
- ALMS1 (ALMS1 centrosome and basal body associated protein)
- ANP32A (acidic nuclear phosphoprotein 32 family member A)
- AP2S1 (adaptor related protein complex 2 subunit sigma 1)
- APMAP (adipocyte plasma membrane associated protein)
- APOE (apolipoprotein E)
- ARF6 (ARF GTPase 6)
- ARG2 (arginase 2)
- ARID5A (AT-rich interaction domain 5A)
- ASPN (asporin)
- ASRGL1 (asparaginase and isoaspartyl peptidase 1)
- ATF4 (activating transcription factor 4)
- B3GALT1 (beta-1,3-galactosyltransferase 1)
- BICRAL (BICRA like chromatin remodeling complex associated protein)
- BLK (BLK proto-oncogene, Src family tyrosine kinase)
- C11ORF48
- CAPG (capping actin protein, gelsolin like)
- CBLL1 (Cbl proto-oncogene like 1)
- CCHCR1 (coiled-coil alpha-helical rod protein 1)
- CCT8 (chaperonin containing TCP1 subunit 8)
- CD209 (CD209 molecule)
- CD40 (CD40 molecule)
- CDH3 (cadherin 3)
- CDHR1 (cadherin related family member 1)
- CDV3 (CDV3 homolog)
- CEBPE (CCAAT enhancer binding protein epsilon)
- CEP72 (centrosomal protein 72)
- CEP97 (centrosomal protein 97)
- CETN3 (centrin 3)
- CGGBP1 (CGG triplet repeat binding protein 1)
- CHCHD7 (coiled-coil-helix-coiled-coil-helix domain containing 7)
- COL8A2 (collagen type VIII alpha 2 chain)
- CTF1 (cardiotrophin 1)
- CYP2W1 (cytochrome P450 family 2 subfamily W member 1)
- DAPK1 (death associated protein kinase 1)
- DCAF10 (DDB1 and CUL4 associated factor 10)
- DNAH9 (dynein axonemal heavy chain 9)
- DNAJB4 (DnaJ heat shock protein family (Hsp40) member B4)
- DNAJC9 (DnaJ heat shock protein family (Hsp40) member C9)
- DRD2 (dopamine receptor D2)
- DYNC2LI1 (dynein cytoplasmic 2 light intermediate chain 1)
- EHD2 (EH domain containing 2)
- ELAVL1 (ELAV like RNA binding protein 1)
- ENDOU (endonuclease, poly(U) specific)
- ERLIN1 (ER lipid raft associated 1)
- FAM149B1 (family with sequence similarity 149 member B1)
- FAM234B (family with sequence similarity 234 member B)
- FBXL12 (F-box and leucine rich repeat protein 12)
- FBXO9 (F-box protein 9)
- GNAT1 (G protein subunit alpha transducin 1)
- GRID2 (glutamate ionotropic receptor delta type subunit 2)
- HCRTR2 (hypocretin receptor 2)
- HDAC1 (histone deacetylase 1)
- HDAC6 (histone deacetylase 6)
- HEMK1 (HemK methyltransferase 1, mitochondrial release factors N(5)-glutamine)
- HSD17B11 (hydroxysteroid 17-beta dehydrogenase 11)
- ID2 (inhibitor of DNA binding 2)
- INF2 (inverted formin 2)
- ITGA8 (integrin subunit alpha 8)
- JUN (Jun proto-oncogene, AP-1 transcription factor subunit)
- LAP3 (leucine aminopeptidase 3)
- LIMCH1 (LIM and calponin homology domains 1)
- MBNL1 (muscleblind like splicing regulator 1)
- MLNR (motilin receptor)
- NTRK2 (neurotrophic receptor tyrosine kinase 2)
- PDE4DIP (phosphodiesterase 4D interacting protein)
- PKLR (pyruvate kinase L/R)
- PPP1R7 (protein phosphatase 1 regulatory subunit 7)
- PTK2B (protein tyrosine kinase 2 beta)
- RBM15B (RNA binding motif protein 15B)
- RBMS1 (RNA binding motif single stranded interacting protein 1)
- SCYL3 (SCY1 like pseudokinase 3)
- SEC22B (SEC22 homolog B, vesicle trafficking protein)
- SGF29 (SAGA complex associated factor 29)
- SHB (SH2 domain containing adaptor protein B)
- SLC27A3 (solute carrier family 27 member 3)
- SMNDC1 (survival motor neuron domain containing 1)
- SNCA (synuclein alpha)
- SOX11 (SRY-box transcription factor 11)
- SYNGR3 (synaptogyrin 3)
- THAP11 (THAP domain containing 11)
- TRIM13 (tripartite motif containing 13)
- UBE2C (ubiquitin conjugating enzyme E2 C)
- UBQLN2 (ubiquilin 2)
- URI1 (URI1 prefoldin like chaperone)

Down-regulated or lower (115):
- ABCG1 (ATP binding cassette subfamily G member 1)
- ADAM17 (ADAM metallopeptidase domain 17)
- ADCK2 (aarF domain containing kinase 2)
- AGPAT1 (1-acylglycerol-3-phosphate O-acyltransferase 1)
- AGRN (agrin)
- AKAP1 (A-kinase anchoring protein 1)
- AKAP10 (A-kinase anchoring protein 10)
- AKR1C1 (aldo-keto reductase family 1 member C1)
- AKT1 (AKT serine/threonine kinase 1)
- AKTIP (AKT interacting protein)
- AMOT (angiomotin)
- AMZ2 (archaelysin family metallopeptidase 2)
- AP1S1 (adaptor related protein complex 1 subunit sigma 1)
- AP1S2 (adaptor related protein complex 1 subunit sigma 2)
- AP3D1 (adaptor related protein complex 3 subunit delta 1)
- APC2 (APC regulator of Wnt signaling pathway 2)
- AQP1 (aquaporin 1 (Colton blood group))
- ARHGAP28 (Rho GTPase activating protein 28)
- ATP6V1D (ATPase H+ transporting V1 subunit D)
- BATF (basic leucine zipper ATF-like transcription factor)
- BDH2 (3-hydroxybutyrate dehydrogenase 2)
- BEX4 (brain expressed X-linked 4)
- BTN3A1 (butyrophilin subfamily 3 member A1)
- BUB1 (BUB1 mitotic checkpoint serine/threonine kinase)
- CA12 (carbonic anhydrase 12)
- CACNB1 (calcium voltage-gated channel auxiliary subunit beta 1)
- CAPRIN1 (cell cycle associated protein 1)
- CBFA2T2 (CBFA2/RUNX1 partner transcriptional co-repressor 2)
- CCNC (cyclin C)
- CD247 (CD247 molecule)
- CD84 (CD84 molecule)
- CD86 (CD86 molecule)
- CD8B (CD8 subunit beta)
- CDC16 (cell division cycle 16)
- CDK1 (cyclin dependent kinase 1)
- CDK2 (cyclin dependent kinase 2)
- CDKN2A (cyclin dependent kinase inhibitor 2A)
- CDKN2D (cyclin dependent kinase inhibitor 2D)
- CGREF1 (cell growth regulator with EF-hand domain 1)
- CHD5 (chromodomain helicase DNA binding protein 5)
- CHRNB3 (cholinergic receptor nicotinic beta 3 subunit)
- CLCN7 (Cl-/H+ antiporter 7)
- CLPX (caseinolytic mitochondrial matrix peptidase chaperone subunit X)
- CLTA (clathrin light chain A)
- CMKLR1 (chemerin chemokine-like receptor 1)
- CMPK1 (cytidine/uridine monophosphate kinase 1)
- COPZ2 (coat protein complex I subunit zeta 2)
- CPNE3 (copine 3)
- DCK (deoxycytidine kinase)
- DEGS1 (delta 4-desaturase, sphingolipid 1)
- DENR (density regulated re-initiation and release factor)
- DLGAP1 (DLG associated protein 1)
- DLGAP4 (DLG associated protein 4)
- DNAJC9 (DnaJ heat shock protein family (Hsp40) member C9)
- DNASE2 (deoxyribonuclease 2, lysosomal)
- DRD1 (dopamine receptor D1)
- DSG2 (desmoglein 2)
- DTNA (dystrobrevin alpha)
- DUSP7 (dual specificity phosphatase 7)
- EGFR (epidermal growth factor receptor)
- EP400 (E1A binding protein p400)
- ETF1 (eukaryotic translation termination factor 1)
- ETS2 (ETS proto-oncogene 2, transcription factor)
- FDFT1 (farnesyl-diphosphate farnesyltransferase 1)
- FUBP1 (far upstream element binding protein 1)
- GADD45B (growth arrest and DNA damage inducible beta)
- GHR (growth hormone receptor)
- GMNN (geminin DNA replication inhibitor)
- GNL3L (G protein nucleolar 3 like)
- GPATCH3 (G-patch domain containing 3)
- GPR88 (G protein-coupled receptor 88)
- GRK3 (G protein-coupled receptor kinase 3)
- GRN (granulin precursor)
- H2AZ2 (H2A.Z variant histone 2)
- HADHA (hydroxyacyl-CoA dehydrogenase trifunctional multienzyme complex subunit alpha)
- HGF (hepatocyte growth factor)
- HROB (homologous recombination factor with OB-fold)
- IKBKE (inhibitor of nuclear factor kappa B kinase subunit epsilon)
- IKZF4 (IKAROS family zinc finger 4)
- IL1R1 (interleukin 1 receptor type 1)
- ITGBL1 (integrin subunit beta like 1)
- KAZN (kazrin, periplakin interacting protein)
- KIFBP (kinesin family binding protein)
- KIT (KIT proto-oncogene, receptor tyrosine kinase)
- LHCGR (luteinizing hormone/choriogonadotropin receptor)
- LIMS1 (LIM zinc finger domain containing 1)
- NAXD (NAD(P)HX dehydratase)
- NOTCH1 (notch receptor 1)
- NRXN2 (neurexin 2)
- NUP133 (nucleoporin 133)
- OXCT1 (3-oxoacid CoA-transferase 1)
- PHGDH (phosphoglycerate dehydrogenase)
- PIP4K2B (phosphatidylinositol-5-phosphate 4-kinase type 2 beta)
- POP4 (POP4 ribonuclease P/MRP subunit)
- PPIG (peptidylprolyl isomerase G)
- PPIL2 (peptidylprolyl isomerase like 2)
- PPWD1 (peptidylprolyl isomerase domain and WD repeat containing 1)
- PTGER4 (prostaglandin E receptor 4)
- PTPRC (protein tyrosine phosphatase receptor type C)
- QTGAL (queuosine-tRNA galactosyltransferase)
- RETREG2 (reticulophagy regulator family member 2)
- RPN1 (ribophorin I)
- RRN3 (RNA polymerase I transcription factor RRN3)
- SPAG1 (sperm associated antigen 1)
- STAMBP (STAM binding protein)
- STAT5B (signal transducer and activator of transcription 5B)
- STIMATE (STIM activating enhancer)
- SUGCT (succinyl-CoA:glutarate-CoA transferase)
- TGFBR2 (transforming growth factor beta receptor 2)
- TMEM109 (transmembrane protein 109)
- TSPAN3 (tetraspanin 3)
- XBP1 (X-box binding protein 1)
- XK (X-linked Kx blood group antigen, Kell and VPS13A binding protein)
- YJU2 (YJU2 splicing factor homolog)
- YRDC (yrdC N6-threonylcarbamoyltransferase domain containing)
